CPC012 ASC 24H-BRD-K33676730-10.0
Homo sapiens, Enrichr library LINCS L1000 Chem Pert

Set type: genes differentially expressed after treatment with a drug or compound
Resource: https://clue.io/

Up-regulated or higher (15):
- APRT (adenine phosphoribosyltransferase)
- HUS1 (HUS1 checkpoint clamp component)
- DOP1A (DOP1 leucine zipper like protein A)
- ITGB5 (integrin subunit beta 5)
- KIAA0753 (KIAA0753)
- FOXM1 (forkhead box M1)
- GNL3L (G protein nucleolar 3 like)
- RECK (reversion inducing cysteine rich protein with kazal motifs)
- NPRL3 (NPR3 like, GATOR1 complex subunit)
- LOXL1 (lysyl oxidase like 1)
- CASP6 (caspase 6)
- STK10 (serine/threonine kinase 10)
- PRLH (prolactin releasing hormone)
- SMC1A (structural maintenance of chromosomes 1A)
- HSPA1A (heat shock protein family A (Hsp70) member 1A)

Down-regulated or lower (19):
KRTAP9-9 CDK10 DCAF13 CHD3 DLEC1 EPS15 KSR1 SNX11 DNAJB4 COCH NTRK2 DOCK6 FERMT2 STIMATE AMIGO2 RRAGA ERAL1 POLE2 ALAD
